Gene list: CPC007 HCC515 6H-BRD-K60870698-10.0
Species: Homo sapiens
Database: Enrichr library LINCS L1000 Chem Pert
Set type: genes differentially expressed after treatment with a drug or compound
Resource: https://clue.io/

Up-regulated or higher (113):
- AASS (aminoadipate-semialdehyde synthase)
- ABCF2 (ATP binding cassette subfamily F member 2)
- ACVR1 (activin A receptor type 1)
- ADCY2 (adenylate cyclase 2)
- ADI1 (acireductone dioxygenase 1)
- AKT1 (AKT serine/threonine kinase 1)
- ALDH1A3 (aldehyde dehydrogenase 1 family member A3)
- ALDOB (aldolase, fructose-bisphosphate B)
- ANO10 (anoctamin 10)
- APC2 (APC regulator of Wnt signaling pathway 2)
- APOO (apolipoprotein O)
- APOOL (apolipoprotein O like)
- ARHGEF3 (Rho guanine nucleotide exchange factor 3)
- ATP11A (ATPase phospholipid transporting 11A)
- ATXN2L (ataxin 2 like)
- BCLAF1 (BCL2 associated transcription factor 1)
- BIRC2 (baculoviral IAP repeat containing 2)
- BRAP (BRCA1 associated protein)
- BSPRY (B-box and SPRY domain containing)
- BTBD3 (BTB domain containing 3)
- C11orf71 (chromosome 11 open reading frame 71)
- C19orf53 (chromosome 19 open reading frame 53)
- CAPN10 (calpain 10)
- CCDC144A (coiled-coil domain containing 144A)
- CCDC59 (coiled-coil domain containing 59)
- CCDC81 (coiled-coil domain containing 81)
- CCNL1 (cyclin L1)
- CCR9 (C-C motif chemokine receptor 9)
- CD4 (CD4 molecule)
- CDK10 (cyclin dependent kinase 10)
- CDKN2D (cyclin dependent kinase inhibitor 2D)
- CEP76 (centrosomal protein 76)
- CLU (clusterin)
- COLGALT2 (collagen beta(1-O)galactosyltransferase 2)
- CORO1A (coronin 1A)
- CPD (carboxypeptidase D)
- CRKL (CRK like proto-oncogene, adaptor protein)
- CRYGB (crystallin gamma B)
- CRYGC (crystallin gamma C)
- CTBP2 (C-terminal binding protein 2)
- DBI (diazepam binding inhibitor, acyl-CoA binding protein)
- DBP (D-box binding PAR bZIP transcription factor)
- DCAF11 (DDB1 and CUL4 associated factor 11)
- DDX28 (DEAD-box helicase 28)
- DEFB1 (defensin beta 1)
- DHRS7 (dehydrogenase/reductase 7)
- DICER1 (dicer 1, ribonuclease III)
- ECEL1 (endothelin converting enzyme like 1)
- ECHDC2 (enoyl-CoA hydratase domain containing 2)
- EIF3M (eukaryotic translation initiation factor 3 subunit M)
- ERAL1 (Era like 12S mitochondrial rRNA chaperone 1)
- FBXL12 (F-box and leucine rich repeat protein 12)
- FERMT2 (FERM domain containing kindlin 2)
- FLJ42627 (uncharacterized LOC645644)
- FMO2 (flavin containing dimethylaniline monoxygenase 2)
- FOXC2 (forkhead box C2)
- GADD45B (growth arrest and DNA damage inducible beta)
- GAPDH (glyceraldehyde-3-phosphate dehydrogenase)
- GCLC (glutamate-cysteine ligase catalytic subunit)
- GRK6 (G protein-coupled receptor kinase 6)
- GRN (granulin precursor)
- GTF2H3 (general transcription factor IIH subunit 3)
- GTPBP1 (GTP binding protein 1)
- HLA-DRA (major histocompatibility complex, class II, DR alpha)
- HLF (HLF transcription factor, PAR bZIP family member)
- HNRNPA3 (heterogeneous nuclear ribonucleoprotein A3)
- HSP90B1 (heat shock protein 90 beta family member 1)
- HSPH1 (heat shock protein family H (Hsp110) member 1)
- IGHM (immunoglobulin heavy constant mu)
- INVS (inversin)
- ISYNA1 (inositol-3-phosphate synthase 1)
- ITPR1 (inositol 1,4,5-trisphosphate receptor type 1)
- JUN (Jun proto-oncogene, AP-1 transcription factor subunit)
- KAT8 (lysine acetyltransferase 8)
- KLHL20 (kelch like family member 20)
- LOC220594
- LONP2 (lon peptidase 2, peroxisomal)
- MAP2K2 (mitogen-activated protein kinase kinase 2)
- MEIS3P1 (Meis homeobox 3 pseudogene 1)
- MELK (maternal embryonic leucine zipper kinase)
- MT1G (metallothionein 1G)
- MTMR7 (myotubularin related protein 7)
- NALF2 (NALCN channel auxiliary factor 2)
- NBR1 (NBR1 autophagy cargo receptor)
- NCR3 (natural cytotoxicity triggering receptor 3)
- NKAPD1 (NKAP domain containing 1)
- NOS3 (nitric oxide synthase 3)
- NREP (neuronal regeneration related protein)
- PAX4 (paired box 4)
- PHGDH (phosphoglycerate dehydrogenase)
- PLCE1 (phospholipase C epsilon 1)
- PLS1 (plastin 1)
- PMPCA (peptidase, mitochondrial processing subunit alpha)
- PPIL2 (peptidylprolyl isomerase like 2)
- PRCP (prolylcarboxypeptidase)
- PROM1 (prominin 1)
- PRPF18 (pre-mRNA processing factor 18)
- PTK2B (protein tyrosine kinase 2 beta)
- RAP1GAP (RAP1 GTPase activating protein)
- RFX5 (regulatory factor X5)
- RHOV (ras homolog family member V)
- RNH1 (ribonuclease/angiogenin inhibitor 1)
- SEC63 (SEC63 protein translocation regulator)
- SORBS3 (sorbin and SH3 domain containing 3)
- SOX4 (SRY-box transcription factor 4)
- STIMATE (STIM activating enhancer)
- TANK (TRAF family member associated NFKB activator)
- TCF12 (transcription factor 12)
- TLCD3A (TLC domain containing 3A)
- TMEM156 (transmembrane protein 156)
- TRIM13 (tripartite motif containing 13)
- UBAP2L (ubiquitin associated protein 2 like)
- ZNF586 (zinc finger protein 586)

Down-regulated or lower (54):
- BLMH (bleomycin hydrolase)
- ATXN7L1 (ataxin 7 like 1)
- CPNE3 (copine 3)
- ENPP1 (ectonucleotide pyrophosphatase/phosphodiesterase 1)
- ZNF862 (zinc finger protein 862)
- DPF2 (double PHD fingers 2)
- CRB1 (crumbs cell polarity complex component 1)
- CEND1 (cell cycle exit and neuronal differentiation 1)
- ATP6V0A2 (ATPase H+ transporting V0 subunit a2)
- AURKA (aurora kinase A)
- C10orf95 (chromosome 10 open reading frame 95)
- ATRX (ATRX chromatin remodeler)
- CTRB2 (chymotrypsinogen B2)
- ZSCAN2 (zinc finger and SCAN domain containing 2)
- CIB2 (calcium and integrin binding family member 2)
- BCAR3 (BCAR3 adaptor protein, NSP family member)
- CEBPE (CCAAT enhancer binding protein epsilon)
- BICD1 (BICD cargo adaptor 1)
- CAPRIN2 (caprin family member 2)
- ATP6V1C1 (ATPase H+ transporting V1 subunit C1)
- EHD1 (EH domain containing 1)
- ENOPH1 (enolase-phosphatase 1)
- ZNF83 (zinc finger protein 83)
- EPB41L1 (erythrocyte membrane protein band 4.1 like 1)
- CEP135 (centrosomal protein 135)
- FBXO11 (F-box protein 11)
- DMAC2 (distal membrane arm assembly component 2)
- CDC14B (cell division cycle 14B)
- AGK (acylglycerol kinase)
- CCHCR1 (coiled-coil alpha-helical rod protein 1)
- AGPAT4 (1-acylglycerol-3-phosphate O-acyltransferase 4)
- AFF1 (ALF transcription elongation factor 1)
- ITGA10 (integrin subunit alpha 10)
- CACNA1I (calcium voltage-gated channel subunit alpha1 I)
- SLC22A17 (solute carrier family 22 member 17)
- CHIC2 (cysteine rich hydrophobic domain 2)
- CD86 (CD86 molecule)
- CNTNAP1 (contactin associated protein 1)
- ACRV1 (acrosomal vesicle protein 1)
- AGPAT3 (1-acylglycerol-3-phosphate O-acyltransferase 3)
- API5 (apoptosis inhibitor 5)
- EIF4EBP1 (eukaryotic translation initiation factor 4E binding protein 1)
- SPAG7 (sperm associated antigen 7)
- ADK (adenosine kinase)
- GAL (galanin and GMAP prepropeptide)
- UBE3C (ubiquitin protein ligase E3C)
- AP1M2 (adaptor related protein complex 1 subunit mu 2)
- ZNF821 (zinc finger protein 821)
- ARHGEF7 (Rho guanine nucleotide exchange factor 7)
- CPNE6 (copine 6)
- DOCK6 (dedicator of cytokinesis 6)
- FADS1 (fatty acid desaturase 1)
- ZSCAN18 (zinc finger and SCAN domain containing 18)
- MLLT11 (MLLT11 transcription factor 7 cofactor)
